Organism: Mus musculus
Source: Enrichr library SysMyo Muscle Gene Sets
Set type: genes differentially expressed in disease samples or models against controls
Resource: http://sys-myo.rhcloud.com/

Down-regulated or lower (49):
- Col15a1 (collagen, type XV, alpha 1)
- Ryr3 (ryanodine receptor 3)
- 2610307P16Rik (RIKEN cDNA 2610307P16 gene)
- Vldlr (very low density lipoprotein receptor)
- Plbd1 (phospholipase B domain containing 1)
- Cobll1 (Cobl-like 1)
- Esr1 (estrogen receptor 1 (alpha))
- Nck2 (non-catalytic region of tyrosine kinase adaptor protein 2)
- Aopep (aminopeptidase O)
- Prex1 (phosphatidylinositol-3,4,5-trisphosphate-dependent Rac exchange factor 1)
- Arhgap11a (Rho GTPase activating protein 11A)
- Arl4c (ADP-ribosylation factor-like 4C)
- Trim59 (tripartite motif-containing 59)
- Kdm7a (lysine (K)-specific demethylase 7A)
- Pvr (poliovirus receptor)
- Sox11 (SRY (sex determining region Y)-box 11)
- Eya1 (EYA transcriptional coactivator and phosphatase 1)
- Ret (ret proto-oncogene)
- 4930403D09Rik (RIKEN cDNA 4930403D09 gene)
- Nrep (neuronal regeneration related protein)
- Pgap4 (post-GPI attachment to proteins GalNAc transferase 4)
- Ttc8 (tetratricopeptide repeat domain 8)
- Igdcc4 (immunoglobulin superfamily, DCC subclass, member 4)
- Rpe (ribulose-5-phosphate-3-epimerase)
- Prkcq (protein kinase C, theta)
- Msc (musculin)
- Cdc20 (cell division cycle 20)
- Smc4 (structural maintenance of chromosomes 4)
- Ncoa1 (nuclear receptor coactivator 1)
- L2hgdh (L-2-hydroxyglutarate dehydrogenase)
- Slc16a10 (solute carrier family 16 (monocarboxylic acid transporters), member 10)
- Foxred2 (FAD-dependent oxidoreductase domain containing 2)
- Slc22a3 (solute carrier family 22 (organic cation transporter), member 3)
- Man2a2 (mannosidase 2, alpha 2)
- Mgam (maltase-glucoamylase)
- Erlin1 (ER lipid raft associated 1)
- Clmn (calmin)
- Mdfic (MyoD family inhibitor domain containing)
- Tec (tec protein tyrosine kinase)
- Herc4 (hect domain and RLD 4)
- Nsdhl (NAD(P) dependent steroid dehydrogenase-like)
- Adamts20 (ADAM metallopeptidase with thrombospondin type 1 motif 20)
- Calcr (calcitonin receptor)
- Spata24 (spermatogenesis associated 24)
- Cnst (consortin, connexin sorting protein)
- Blnk (B cell linker)
- Aard (alanine and arginine rich domain containing protein)
- Dtl (denticleless E3 ubiquitin protein ligase)
- Nnt (nicotinamide nucleotide transhydrogenase)

Gene list: MGS1460 Murine satellite cells FACS purified age24mo v age2mo GSE50821
Study: GSE50821
